Compound: suloctidil
Species: Homo sapiens
Database: DSigDB
Evidence: expression signature from Connectivity Map microarrays

Down in HL60 cells (4):
- CCNE2 (cyclin E2)
- EGR1 (early growth response 1)
- FN1 (fibronectin 1)
- HILPDA (hypoxia inducible lipid droplet associated)

Up in HL60 cells (141):
CHMP5, LAMP5, FTH1, PHF11, BST2, ENPP2, IFITM1, USP18, STAT2, IFNB1, N4BP1, BLZF1, UBA7, MX2, TRIM21, RTP4, RIGI, EIF2AK2, LAP3, CCL8, MT1HL1, STAP1, MT1M, PSMB9, SLC12A8,
REC8, TYMP, IFIT1, OAS2, OAS1, TOR1B, KYNU, TRIM14, TRIM5, IFI44L, MT2A, TRAFD1, CD69, MX1, PRKAG2, ISG20, CXCL10, CMTR1, IFI44, TNFSF10, DHX58, ZC3HAV1, IFIT2, TREX1, MT1X,
IL24, MYD88, XAF1, CASP1, CCNA1, TNFAIP2, MT1F, TRIM6-TRIM34, MT1G, IRF9, PML, RGL1, BLVRA, RASGRP3, CCL4, SOCS1, SP140L, HERC6, IFI16, SAMHD1, AIM2, AXL, IFI6, PARP12, IFIT3,
MIR5193, ZCCHC2, APOL6, THBS1, MT1E, TNFAIP6, LY6E, RUBCN, CXCL11, IRF1, IRF7, SQOR, SP100, CD86, ACSL1, TDRD7, HMOX1, TFEC, IL1RN, IFITM2, THEMIS2, HEG1, TRANK1, MAFB, OAS3,
PLSCR1, PELI1, SPP1, GCLM, SGK1, GBP2, MT1P3, GTPBP2, CCR1, DSP, TMEM140, SPATS2L, SAT1, CCL2, TAP1, DDX60, IFI35, ISG15, SLC30A1, SAMD9, GCH1, SP110, OASL, UBE2L6, GBP1,
TAP2, MT1H, IFIT5, TENT5A, SHFL, HERC5, TRIM22, TRIM34, RNF31, CNP, RELB, IFIH1, ADAR, STAT1, RSAD2, RIN2

Down in MCF7 cells (2):
BRINP3, CCNE2

Up in MCF7 cells (117):
- LDLR (low density lipoprotein receptor)
- H3C8 (H3 clustered histone 8)
- TRIB3 (tribbles pseudokinase 3)
- IRF1 (interferon regulatory factor 1)
- TNFAIP3 (TNF alpha induced protein 3)
- IRS2 (insulin receptor substrate 2)
- H4C6 (H4 clustered histone 6)
- KLF2 (KLF transcription factor 2)
- ZNF165 (zinc finger protein 165)
- ZFP36 (ZFP36 zinc finger CCCH-type)
- MAFF (MAF bZIP transcription factor F)
- CGA (glycoprotein hormones, alpha polypeptide)
- SOX9 (SRY-box transcription factor 9)
- H3C4 (H3 clustered histone 4)
- DUSP4 (dual specificity phosphatase 4)
- H4C15 (H4 clustered histone 15)
- CHAC1 (ChaC glutathione specific gamma-glutamylcyclotransferase 1)
- EGR2 (early growth response 2)
- NR4A1 (nuclear receptor subfamily 4 group A member 1)
- MT1HL1 (metallothionein 1H like 1)
- NUAK2 (NUAK family kinase 2)
- IER2 (immediate early response 2)
- TRIM2 (tripartite motif containing 2)
- H4C13 (H4 clustered histone 13)
- KLF10 (KLF transcription factor 10)
- H3C10 (H3 clustered histone 10)
- HERPUD1 (homocysteine inducible ER protein with ubiquitin like domain 1)
- IER3 (immediate early response 3)
- MIR22HG (MIR22 host gene)
- GEM (GTP binding protein overexpressed in skeletal muscle)
- H3C1 (H3 clustered histone 1)
- DDIT3 (DNA damage inducible transcript 3)
- PMAIP1 (phorbol-12-myristate-13-acetate-induced protein 1)
- HSPA13 (heat shock protein family A (Hsp70) member 13)
- NR4A3 (nuclear receptor subfamily 4 group A member 3)
- INSIG1 (insulin induced gene 1)
- FOSL1 (FOS like 1, AP-1 transcription factor subunit)
- MT1F (metallothionein 1F)
- GADD45A (growth arrest and DNA damage inducible alpha)
- BHLHE40 (basic helix-loop-helix family member e40)
- GABARAPL3 (GABA type A receptor associated protein like 3 (pseudogene))
- JUN (Jun proto-oncogene, AP-1 transcription factor subunit)
- H4C9 (H4 clustered histone 9)
- SLC30A1 (solute carrier family 30 member 1)
- EGR4 (early growth response 4)
- H3C11 (H3 clustered histone 11)
- SLC7A11 (solute carrier family 7 member 11)
- SLCO4A1 (solute carrier organic anion transporter family member 4A1)
- HMGCS1 (3-hydroxy-3-methylglutaryl-CoA synthase 1)
- RCAN1 (regulator of calcineurin 1)
- LPIN1 (lipin 1)
- FOS (Fos proto-oncogene, AP-1 transcription factor subunit)
- KLHL24 (kelch like family member 24)
- BTG1 (BTG anti-proliferation factor 1)
- SEC24D (SEC24 homolog D, COPII component)
- CCNG2 (cyclin G2)
- ANXA1 (annexin A1)
- H2AC7 (H2A clustered histone 7)
- PHLDA1 (pleckstrin homology like domain family A member 1)
- MT1G (metallothionein 1G)
- KLF6 (KLF transcription factor 6)
- H4C12 (H4 clustered histone 12)
- DNAJB9 (DnaJ heat shock protein family (Hsp40) member B9)
- DNAJC12 (DnaJ heat shock protein family (Hsp40) member C12)
- VEGFA (vascular endothelial growth factor A)
- FKBP14 (FKBP prolyl isomerase 14)
- H3C3 (H3 clustered histone 3)
- EGR3 (early growth response 3)
- H4C4 (H4 clustered histone 4)
- AREG (amphiregulin)
- H4C16 (H4 histone 16)
- MT1X (metallothionein 1X)
- MT2A (metallothionein 2A)
- GDF15 (growth differentiation factor 15)
- HMOX1 (heme oxygenase 1)
- ICAM1 (intercellular adhesion molecule 1)
- H4C14 (H4 clustered histone 14)
- H3C2 (H3 clustered histone 2)
- TRIB1 (tribbles pseudokinase 1)
- SQSTM1 (sequestosome 1)
- CEBPB (CCAAT enhancer binding protein beta)
- H2BC11 (H2B clustered histone 11)
- ETS2 (ETS proto-oncogene 2, transcription factor)
- FOSB (FosB proto-oncogene, AP-1 transcription factor subunit)
- HSPA5 (heat shock protein family A (Hsp70) member 5)
- ISG20 (interferon stimulated exonuclease gene 20)
- H3C7 (H3 clustered histone 7)
- H4C3 (H4 clustered histone 3)
- H4C11 (H4 clustered histone 11)
- GABARAPL1 (GABA type A receptor associated protein like 1)
- H4C8 (H4 clustered histone 8)
- DDIT4 (DNA damage inducible transcript 4)
- ASNS (asparagine synthetase (glutamine-hydrolyzing))
- MT1H (metallothionein 1H)
- EGR1 (early growth response 1)
- NFIL3 (nuclear factor, interleukin 3 regulated)
- MIR22 (microRNA 22)
- NR4A2 (nuclear receptor subfamily 4 group A member 2)
- H4C5 (H4 clustered histone 5)
- ATF3 (activating transcription factor 3)
- H4C1 (H4 clustered histone 1)
- ATF4 (activating transcription factor 4)
- H3C12 (H3 clustered histone 12)
- SAT1 (spermidine/spermine N1-acetyltransferase 1)
- WIPI1 (WD repeat domain, phosphoinositide interacting 1)
- AKIP1 (A-kinase interacting protein 1)
- IFIT1 (interferon induced protein with tetratricopeptide repeats 1)
- H4C2 (H4 clustered histone 2)
- H3C6 (H3 clustered histone 6)
- DUSP1 (dual specificity phosphatase 1)
- EFNA1 (ephrin A1)
- PPP1R15A (protein phosphatase 1 regulatory subunit 15A)
- MT1P3 (metallothionein 1 pseudogene 3)
- GADD45B (growth arrest and DNA damage inducible beta)
- MCL1 (MCL1 apoptosis regulator, BCL2 family member)
- EIF2AK3 (eukaryotic translation initiation factor 2 alpha kinase 3)
- HSD17B7 (hydroxysteroid 17-beta dehydrogenase 7)

Down in PC3 cells (1):
ATP6V1A

Up in PC3 cells (52):
AKIP1, ARC, ATF3, CCL20, CDKN1A, CXCL1, CXCL2, CXCL3, CXCL8, DDIT3, DNAJB9, DUSP1, EGR1, GADD45B, GDF15, GPRC5A, HERPUD1, HMGCS1, HMOX1, HSPA5, IFIH1, IFIT1, IFIT2, IFIT3, IL33R,
IL6, JUN, MT1E, MT1F, MT1G, MT1H, MT1HL1, MT1M, MT1P3, MT1X, MT2A, NFKBIA, NUAK2, OAS1, OASL, PMAIP1, PPP1R15A, PTGS2, RHOB, RIGI, SDF2L1, SLC30A1, TGFB2, TNFAIP3, ZC3HAV1,
ZFP36, ZNF165
